Organism: Homo sapiens
Source: Harmonizome dataset Carcinogenome Chemical Perturbation Carcinogenicity Signatures
Set type: small molecule perturbation
Association: gene-small molecule perturbation associations by differential expression of gene following small molecule perturbation
Measurement: gene expression by L1000 assay

Increased expression (22):
SLC1A4 CDCA4 SPAG4 C2CD2 GRB10 SSBP2 PRKCH HBB EPHB2 RBKS CCNA1 NOSIP PMAIP1 PFDN1 HSD17B11 MRPL33 ZNF32 SNX15 FAM171A1 HBA1 TNFSF8 BLOC1S1

Decreased expression (11):
- HMG20B (high mobility group 20B)
- CHIC2 (cysteine rich hydrophobic domain 2)
- CD81 (CD81 molecule)
- ACAA1 (acetyl-CoA acyltransferase 1)
- ATP6V0B (ATPase H+ transporting V0 subunit b)
- FASN (fatty acid synthase)
- PDGFRA (platelet derived growth factor receptor alpha)
- STK25 (serine/threonine kinase 25)
- DUSP14 (dual specificity phosphatase 14)
- SIN3B (SIN3 transcription regulator family member B)
- STAT1 (signal transducer and activator of transcription 1)

Gene list: CRCGN015_MCF10A.TP53.M_24H:J19
simazine 102.07 um perturbation at 24 h in MCF10A.TP53.M (Carcinogenome)
